Organism: Homo sapiens
Source: Harmonizome dataset LINCS L1000 CMAP CRISPR Knockout Consensus Signatures
Set type: gene perturbation
Association: gene-gene associations by differential expression of gene A following perturbation of gene B
Measurement: gene expression by L1000 assay

Increased expression (249):
SIRT3, CHI3L1, ALB, PDGFC, SERPINA1, DHRS2, NBPF10, CPB1, ABAT, CCNA2, MAGEA12, IPO5, NECTIN3, MAGEA3, PHACTR2, LEF1, PSD3, XIC, IQGAP2, CLPX, ANXA3, KIF5B, SGPP1, NDC80, DDAH1,
PCNA, PEG10, DCPH1, PEG3, SLC25A13, ACD, CHD7, DLK1, ACSL3, RAD21, ATAD2, STAG2, IGFBP1, TM4SF1, WT1, PCP4, SLIT2, BRD4, ANPEP, SMAD7, GOLM1, GPR37, POLE2, CEP55, SLC7A11,
SC5D, FNDC3A, KIF14, DYNLL1, SPRY2, SYNJ2, SOCS5, AHSG, IRS1, GPC3, APOH, CTNNAL1, PLOD2, TBL1X, MYBL1, NFATC3, DOCK9, LRIG1, GOLGA8A, PPFIA1, C4BPB, HMGB1, NINJ2, PPARG, ABHD3,
ZNF148, NNT, MAGEA1, ADK, CYP1B1, GGH, ANO1, HSD17B6, RTN3, MRPS30, LMAN1, TMSB15A, TMEM106C, MAN2A1, SGMS1, FBXO21, TMEM267, NEDD4, SMC1A, SKP2, TRPS1, SMARCA1, CMTM6, CPD, LGR4,
PCDH9, SMC2, UGT2B28, ITIH2, ESR1, CPVL, TFAM, MICU2, DDX10, ANKRD12, EML4, ZNF281, PBK, ACSL4, H2BC12, ITM2A, IKZF1, AZF1, RHOBTB3, BCAT2, SPTAN1, IL1R1, KIF20A, COL3A1, CHN2,
EIF1AX, SERPINA5, UPF3A, F13A1, RBBP8, SORL1, TGOLN2, FASTKD3, SACM1L, SPTSSA, MRPL13, TMED5, DPY19L4, AGPAT5, MBNL1, RUFY3, GLS, HACD3, NKX2-1, GFPT1, ADCY1, KMT5B, BGN, CBX5, PDE8A,
EPB41L4B, TEX30, CYP2E1, ZBTB18, CDH2, SLC25A15, SLC46A3, DNMT1, GRIA2, EIF4G1, CKAP2, SLC19A2, PLPPR1, SERPINA7, NPTN, SOS2, WWC3, CSPP1, SLC1A3, STC2, PCSK6, TBC1D9, ZCCHC14, ZBTB16, FUT8,
TGFBR2, SRPK2, ADAM9, KIF1B, CPS1, DNAAF2, NEK2, CDA, SHTN1, HSPA1A, KPNA3, TG, DYNLT3, NR2F1, ITGBL1, VTCN1, MYL12B, PPP2R5E, KTN1, NCAM1, IGHMBP2, FOLR1, TARDBP, FABP1, HLA-DPA1,
RNASE1, ARID4A, PRKCB, HOXC6, ZMIZ1, AMBP, SNX1, DBF4, DYNC1LI2, NAT1, SNAI2, APOA1, CHD9, TVP23B, ANKRD10, ADGRL3, DPYD, SELENOF, DPY19L1, ITIH3, PENK, TMEM109, BUB1B, DEPDC1, HPN,
PLA2G4A, SDC2, ATMIN, ATP13A3, SMC3, MTM1, AGT, KLF13, ATRN, ARHGDIB, PLS3, SFTPB, TAF5, ELOVL2, ARMC1, ADGRL2, PRKAR1A, APOA2, MAGEA4, EFHD2, PDPK1, ACAA2, PTP4A1, CHKA

Decreased expression (250):
RPS4Y1 GRB7 S100A8 CSTA IFI27 NPIPB3 IFI6 EIF5A COG7 MX1 FXYD3 IFI44L GJA1 PYCARD IRF8 PSAP IRF7 S100A7 GYPC PSMB9 PROM1 OAS1 SLC6A8 SMAD3 KRT13
TPM2 XPO7 PIP5K1B SNCA ADIRF ISG20 YBX3 AHNAK2 KRT6A HILPDA MX2 SLC2A5 EIF1AY CEACAM6 IFIT3 BAMBI EEF1A2 FHL1 RSAD2 SERPINB6 DEPP1 KRT5 FABP4 UBE2L6 OAS2
GPX1 STOM CA2 TRIP6 TFF1 KDM5D WARS1 UCHL1 RNASET2 LGALS9 ACTG2 PRKAR2B ECM1 IFIT1 CXCL12 SLC15A2 SDC1 CHST15 MEF2C BCL11A PTK6 HERC6 OAS3 CYB5A BAX
SLC44A4 CEACAM5 LMCD1 FLT3 CASP1 AQP1 AQP3 GPM6B SEL1L3 DNAJC7 NUDT4 CRYAB IFITM1 PDE4B CLCA2 SIK1 ERAP2 TNFSF10 S100A14 FAR2 TRIM16 RAB11FIP1 TRMT2B ATF4 PITX1
USP18 PLN ISG15 HEY1 MKNK2 MAPKAPK2 DES GREM1 PPP1R1A HLA-B MDK ATF3 EAF2 MMP10 IRF1 S100A9 CXADR GALNT14 IDO1 GNPTAB RFC2 ETFB ELF3 JCHAIN ACKR3
LYPD3 AKR1B10 CYBA GATC TRIM38 SERPINF1 SLC2A1 ETS2 INAVA GUSBP3 RNF114 AHSP CALML5 GPX2 LAD1 RNF125 LXN SPINT2 SP110 SPINT1 LY6D CFD KLF4 OLFML3 BTG1
DENND3 SMARCD2 PRUNE2 SH2B3 PHLDA2 HLA-F ATP2B4 SERPINB9 CLDN7 KRT19 CRELD2 TRIM22 ADH5 NOL3 TFPT THEMIS2 GBP2 EEF2 SCO2 U2AF1 BPHL GTF2H3 RCAN1 WFS1 CD36
SERPINB4 FABP7 CLCN3 ADM TASL TAGLN2 SERPINB3 LRRC37A3 FABP5 EEF1D TAP1 RSL1D1 EZR IER2 KIAA0930 CASP2 IL1RN UBE2G2 ANXA6 AP1S1 P4HB GPC4 CRK RRAD CTSD
IFI35 TRIM29 FOSL2 AXL TUFT1 YTHDF1 PDGFA DHRS9 BEX4 ZNF652 IRAG2 TMEM140 ACOT9 ZNF394 STK10 ADAM28 CLCA4 BACE2 PFKFB3 HOPX COCH ACTA2 SCNN1A PDAP1 STARD5
TMEM45A SMAGP RIOK3 NEBL BLNK PPDPF CSNK1E CARD10 CHAC1 AP2M1 OLFML2A TYRP1 ZNF160 HERC5 HLA-E RAP1GAP2 GPX3 ADA FKBP11 MPHOSPH8 CAMK2N1 AKAP12 NDN CFLAR TNFAIP2

Gene list: GRIK4
glutamate receptor, ionotropic, kainate 4. This gene encodes a protein that belongs to the glutamate-gated ionic channel family. Glutamate functions as the major excitatory neurotransmitter in the central nervous system through activation of ligand-gated ion channels and G protein-coupled membrane receptors. The protein encoded by this gene forms functional heteromeric kainate-preferring ionic channels with the subunits encoded by related gene family members. Alternatively spliced transcript variants encoding different isoforms have been found for this gene. [provided by RefSeq, Sep 2013] (NCBI Entrez Gene Database, 2900)
Link: https://ncbi.nlm.nih.gov/gene/2900
